NMUR2 knockdown 96h MCF7
Homo sapiens, Enrichr library L1000 Kinase and GPCR Perturbations

Set type: genes differentially expressed after knockdown, knockout, mutation or overexpression of the named gene
Resource: https://clue.io/

Up-regulated or higher (300):
ERG28, BLVRA, TRBV10-2, C8ORF60, GAK, FOS, OTOF, HLA-DRB6, CMKLR2, GOLGA2, RPS4X, VPS11, GNA14, RAB1B, GALNS, ZP2, HOXC8, CSTF2, RPP38, KIF26B, PPP2R5A, EVI5, ZNRD2, RPL41, ARPC4,
TNS4, APLNR, GCC1, MCFD2, GGNBP2, TAS2R3, ZNF611, ALDOAP2, EEF1A2, HYAL3, RBM7, TGFA, SDHB, LAS1L, PKNOX1, CEACAM5, SNX1, RAP1GAP, JUN, LINC01711, H2BC21, SLC25A46, RABGAP1, SLC67A1, EMC3,
CD80, TMX2, CCDC69, DGKQ, SPMAP2, PACC1, PIWIL2, GRID2, SLC6A6, ATP5PF, ELAC2, CCNC, KPNA6, ASCL3, PCYT2, EPHA5, RPL7, TMEM184C, SCAND2P, TK2, IGHG1, CCN3, KRT37, ZNF280A, DCTN6,
VAMP5, HIGD1B, SLC45A2, NEURL1, LPO, TACR1, MZF1, TIMM44, TEX2, RNF185, RRN3P1, KCNJ9, PFDN6, PRPH2, SNX19, ARHGEF15, FAM3A, ZPR1, SETD4, SLC6A20, BMAL1, ELP6, AKAP8L, LLGL1, RPS23,
LZTS1, ZFHX2, PTGDR2, BPNT2, AKAP17A, BCAS4, OPHN1, TLN2, ADCY9, TBX6, CCDC82, PKDREJ, CSDC2, ARHGAP25, TSSK2, REV1, P2RX6, PTPN1, SLC12A3, CC2D1A, EIF3I, DDX42, ICAM1, SLC12A4, MBD5,
PPP1R2C, PSMB2, IFFO1, ITGB1BP1, SDHD, SECTM1, RCL1, KCNH1, RPSA, SYNGR4, COA4, UTP3, SMG5, CIB1, RERGL, APOL5, ZFP36, GAN, TREML2, RPS3A, CBARP, ARHGAP12, SERPINB8, VAV3, POLR2I,
RNF187, RPL36, APC2, KCNA2, NPY2R, ROGDI, SDR39U1, FRMD1, EXOC3, RBPJ, CSN3, FBXO24, CEACAM3, CBLIF, RIOK3, INTS1, SRPK2, TRIM46, GAPVD1, RAB6A, RCOR3, C22orf31, PARP4, KAT5, POMT2,
ZSCAN32, MYO1B, SEPTIN4, MSH3, LMBRD1, SCN10A, ACR, MYO15A, IMMT, CHRNA1, SLC4A1AP, GNL3L, GAPDHS, CTSK, KRT38, MFAP3L, PKP2, SERINC1, TRAPPC9, TXNRD1, PIP5K1B, EBNA1BP2, TAF9, PSMA7, ODR4,
SKIC8, TSC1, RRP8, FSTL4, MTMR3, FBP2, ABHD5, TMC7, ADAMTS8, TIMM8A, ELL, PLEKHB2, CA6, CEP164, VPS13B, HPS1, NDOR1, GLA, TRAPPC2, APOOL, GLS, CHRM5, POLL, CLK3, BFSP2,
APBB2, STAM2, LONRF3, HR44, CD5, HOXD12, ELMO2, COLGALT1, ADAMTS6, MCCC1, GABPA, CHIA, AARS1, LOC100131532, KAT6B, PAX2, PGAP6, LOC220077, ZPR1P1, ARSD, TMED1, NTN1, TRMO, HHLA2, LMF1,
RAB3D, DLD, ASMTL-AS1, ZNF10, KIRREL1, FKBP2, CSNK1G1, SLC35A2, HMGA2, ATXN3, GTPBP2, KLHL25, PAFAH1B2, PIGB, IFRD1, IDO1, FASLG, EMX1, RASGRF1, OR2H2, EHD4, GLP1R, UBE2M, ENGASE, NUCB2,
EEF1A1, COX4I1, C2CD2L, LILRA5, TSC22D3, SPINT3, MAMLD1, KRT19P2, INSL6, SLC66A2, AVPR1A, ANKRD12, PLXNA1, DPEP2, ATP6V1C1, AKAP1, STRA13, PRKAA2, CYLC2, RPN1, CCIN, COL19A1, KANK1, ING1, KLRA1P

Down-regulated or lower (300):
CDC25A, ZNF813, RBMS1, CHRNB4, ZCCHC10, PPP1R3A, PTCD1, SPAG5, FANCC, MCPH1, NDST3, CDR1, ICMT, CYP20A1, RALGPS2, RAD54B, PIGT, SAFB, PDZD7, KRT35, TMEM8B, ITGAE, XRCC5, SLC35A1, ANG,
ZNF407, TAS2R7, ZNF221, FNBP1L, HJURP, LOC100505960, KNL1, CHAF1B, P3H3, ARID1A, MYD88, GUCY1B1, TAF4, USH2A, DCC, PIMREG, LATS1, ABCB4, CPED1, SLC4A7, HNRNPR, MADD, WRAP53, NEDD8, KIAA0087,
CHEK2, ARHGAP11A, TCP1, PTP4A3, CBFB, RFXAP, USP29, PYGO1, PREX2, CERNA1, KIR2DS2, NEIL3, GNMT, PPIAL4A, CHAF1A, TEF, METAP2, PDS5B, FRMD4B, PGD, DSN1, SRRM1, KLK3, E2F1, FLJ21369,
NCAPG2, CSK, DDX24, MOB4, TTTY2, SNRNP27, ARPC1B, OPRM1, OCM2, ERCC3, BLCAP, PYCR3, MTERF1, BCAP29, PDE12, GABRA3, BBS4, RARS2, ATXN7L1, SPATA31C2, GLG1, TMED9, NAALADL1, PRDM13, TBR1,
SCML2, UBR7, NR1H4, RRAGB, G6PC1, SLC18A1, BIRC5, LRRC14, GOLT1B, TMED2, CDK5R2, ATP5MC2, ALCAM, GPR63, KAT6A, RAB3B, RBM8A, GINS1, DNMT1, QRICH1, MYBPC3, CD3G, SUMO2, GPN1, ZFHX3,
RAB28, TPM2, KLRC3, EXOG, TNFRSF21, GSK3A, CPLANE1, ZMYM3, NSFL1C, PBK, UNC93A, FH, NKX2-8, CDK4, TMEM223, MXD3, CMA1, RCE1, ASRGL1, HADH, TRIM66, SRR, MAP3K10, DDX11, RASSF9,
DLEU2, XPO1, LOC100287590, POLE2, TRMT61B, DCX, ELAC1, KSR1, CHD3, TBKBP1, HNRNPA3P1, SMIM8, CTSW, ATG7, KIF2A, MATN4, SMARCC1, HNF4G, ONECUT1, CCDC85B, ARHGAP1, FHIP2B, SLC15A1, FUZ, TMEM50A,
TIMELESS, TAB2, KIF3C, UBA3, TMEM230, ZNF3, VPS45, NLGN4Y, MTHFD1, DPY19L1P1, KIR3DL1, GOLGA3, ORAI2, FAM120A, NBPF10, MSTN, COX10, EEA1, KIAA0408, FAIM, MOGS, PTGES3, ABCB8, DCLK2, TEX264,
ASPM, SETD1B, NPHP1, PKMYT1, KLK2, FGF12, PAGR1, BLTP3B, DGCR5, LAMB4, CDKL5, GALK1, GUCY1B2, TSNAX, NECTIN1, LDB2, THNSL1, RAPSN, BMP8B, CENPF, HS3ST3B1, SUOX, SEMA3F, OS9, H2BC13,
CCDC121, CSPG5, SRD5A1, KLRD1, HGSNAT, NIPBL, TDRKH, KIF15, SLC5A6, GBA3, ELK4, HCLS1, VASH1, PCNA, SEMA3A, CYP27B1, R3HCC1, SORBS3, SCRN1, SREK1IP1, KIF2C, UBTF, SLC22A5, THTPA, ARSB,
ENTPD5, IFNGR2, CACNA1I, TOP2A, KIF11, STK16, TMEM40, CHMP4A, HDGF, MCM3, HMG20B, BUB1, EXOC6B, CA5A, MON2, GABRR1, MMRN1, DRD3, MAP4K3, EIF4H, FUT9, OLFM1, SPTBN4, UCP1, CYP11B2,
NDUFS7, KANK3, RAD54L, FANCA, SNTB2, ADRB1, ZNF197, ZNF132, KPNA3, RAI2, SREK1, LBR, ARMCX4, GTF2A2, NRF1, CTDSP2, RPA1, CYP2A7P1, NACA2, CUL3, HOOK2, ITGB1, CD160, CADM4, TFAP2A
